Gatifloxacin-770 mg/kg in Corn Oil-Rat-Kidney-5d
Rattus norvegicus, Enrichr library DrugMatrix

Set type: genes differentially expressed in rat or human cells and tissues after a compound
Resource: https://ntp.niehs.nih.gov/drugmatrix/

Up-regulated or higher (355):
Epcam, Luc7l2, Fn3k, Nedd8, Nudt7, Fxyd2, Msl1, Cox14, Mrpl32, Mrpl53, Defb1, Psmc2, Fos, Kdelr2, Khk, Rbm8a, Psma4, Pah, Urod, Nat8f3, Abcb6, Atg2a, Zfp36, Mgmt, Gsta3,
Mrpl21, Adsl, Tmed7, Psmd6, Ankrd13c, Ethe1, Grpel1, Rangrf, Tollip, Ilk, Bsg, Apoe, Plrg1, Ltap1, Mrpl11, Gadd45a, Trappc6a, Dpp7, Washc3, Rpsa, Rilpl2, Thnsl2, Adra1b, Xylb, Ndufs2,
Mrpl9, Cd63, Nit2, Hypk, Atp5f1c, Tpd52l2, Dnpep, Rps8, Eef2, Trappc5, Ncbp1, Haao, Rps20, Tagln, Timm23, Yipf5, Rpl39, Ran, Pgcka1, RGD1561181, Sytl2, Mrpl28, Hspa8, Igfbp2, Timm13,
Hspe1, Stx5, Zfp36l1, Tmed2, Samm50, Fmc1, Rexo2, RGD1564906, Mdh2, Rnf139, Gamt, Spp2, Erlin1, Sub1, Bex3, Bud31, Pcna, Psme1, Pop5, Id1, L3hypdh, Kmo, Rps15, Clpp, Ccn2,
Trim28, Rnaset2, Arf5, Dohh, Mrps30, Ndufb8, Psmb3, Brk1, Igfbp3, Atf3, Camk2n1, Bdh2, Gabpb1, Tmem223, Pck1, Rpl29, Mrps7, Jun, Upb1, Sar1b, Fam180a, Rbp1, Ezr, Calml4, Mrps33,
Med21, Bola1, Klk1b3, Stard10, Clk4, Pbx2, Gsta2, Rack1, Acta2, Acads, Eif4a1, Son, Sctr, Nubp1, Rps17, Atraid, Cbr4, Ipo7, Hdip1, Rbis, Ptcd3, Tmem256, Psmb4, Fbxw5, Rpl10a,
Selenow, Tbca, Atp5po, Rps10, Pdcd2, Scnm1, Psma5, Ppp2ca, Rab11a, Rars2, Atp5f1d, Dnaja2, Mxd4, Skic8, Cebpd, Gchfr, Ces1c, Rgs2, Unc50, Park7, Dao, Selenof, Sdf4, Psma6, Itpa,
Cxhxorf38, Dnajc15, Hnrnpm, Hmga2, Cisd3, Timm10, Lmbrd1, Rpl35a, Uqcrh, Nme2, Gpx3, Psmb2, Alad, Commd6, Bbs2, Atp5mf, Cdipt, Psmb7, Enpep, Eef1b2, Uqcc2, Slc22a18, Tmem14c, Ephx2, Mgst1,
Jtb, Ndufaf3, Junb, Wdr11, Polr2f, Trir, Btg2, Pfdn1, Prxl2b, Rpl12, Mpst, S100a16, Dus1l, Atp5pb, Sod1, Cops4, Mmp14, Anxa1, Tagln2, Ndufv2, Txndc15, Ssr2, Snrpel1, C5h1orf174, Hsd17b10,
Use1, Selenoh, Rarres2, Ca2, Atp5mc1, Vdac3, Ndufb7, Brox, Glyatl2, Yrdc, Rps19, Cops9, Ndufb10, Mrpl15, Palm2akap2, Polr2g, Cib1, Rpl32, Atp6v1f, Sptlc1, Eif2s1, Txn1, Mrpl27, Msrb1, Amacr,
Diaph1, Ankrd37, Acp5, Slc22a1, Rhcg, As3mt, Tbce, Nfe2l2, Vegfa, Coprs, Aspa, Acss2, Zfp469, Exosc4, Cltrn, Ndufa5, Fah, Pfdn5, Smtnl2, Ndufa3, Coq3, Mrps25, Cog2, Churc1, Dnmt1,
Vps29, Ggh, Prdx2, Mtarc2, Cpa3, Decr1, Cnn3, Mif, Ldhal1, Baz1b, Ctsh, Rsl1d1, C5h1orf210, Mrpl16, Rps3a, Calm2, Amhr2, Tmem50a, Lamtor2, Gnmt, Mrps23, St3gal6, Cmbl, Cox7b, Stip1,
Bckdhb, Rreb1, Usp3, Babam2, Uqcrc2, Cope, Nudt16l1, Fuca1, Slc25a25, C18h18orf32, Ier2, Depp1, Acyp1, Dnajc24, Tmlhe, Vamp5, Cyp51, Popdc2, Wdr18, Mcrip2, Zfp36l2, Rmi1, Rps11, Fahd2a, Tgoln2,
Chrac1, Ttc1, RGD1565157, Pacc1, Tmed9, Naxe, Sult1a1, Spp1, Ddc, Exosc5, Eif3h, Nme1, Macrod1, Kdelr1, Ndufb5, Cfap20, Prodh2, Ppp1r1a, G0s2, Rnf7, Hprt1, Dph3, Klc4, Chchd3, Rpl10,
Rps6, Gal, Sgta, Slc25a30, Ndufa10l1

Down-regulated or lower (245):
Chd1l, Ctbp1, Dio1, Slc3a1, Slc27a2, Ren, Sdcbp, Ccdc47, Prkar2a, Fmo1, Ywhah, Sdhb, Pccb, Vdac2, C17h6orf62-ps1, Rmnd5a, Tpm4, Spon1, Cdc42, Bkgd, Ndrg1, Calb1, Fbxw11, Zfand6, Ube2b,
Umod, Sert1, Pnpla2, Ppp1cb, Dhtkd1, Acy1, Stard7, Pkig, Micos10, Esd, Ermp1, Pnp, Prdx1, Tgm2, Ppfibp1, Shb, Kiaa1191, LOC103690178, Cxxc5, Fhl1, Banf1, Ahcy, Mpp1, Src, G6pc1,
Ak3, Mpc1, Anapc2, Nnt, Pgk1, Plekhb2, Gatm, Clcn1, Dusp7, Dpys, Tns1, Ddx27, Rpl23, Col4a1, Atp5f1a, Glod5, Coa5, Ppp2r1b, Pacsin2, Atp5mc3, Rhoa, Sptbn1, Slc4a4, Cisd1, Selenop,
Ppp1cc, Prph, Akr1a1, Sesn1, Sdhd, Map4k3, Guk1, Pcbp1, Rab29, Egf, Maf, Tomm22, Pyroxd2, Cpt1a, Mrfap1, Hnrnpa1, Snx6, Nedd4, Csad, Tubb4b, Cth, Slc7a12, Rab11b, Minpp1, Dst,
Grhpr, Adss2, Agxt2, Bckdk, Smagp, Thada, Slc6a18, Anpep, Sostdc1, Galnt11, UGT1A6, Septin4, RT1-Da, Hipk1, Gclc, Maf1, Sult1c2a, Tcp1, Atp6ap2, Tspan3, Atrnl1, Tacr1, Slc39a8, Plpp3, Fahd1,
Papss1, Ptgds, Sypl1, Bri3, Ctdsp1, Nlgn2, Ciapin1, Znrf1, Pecr, Mrps16, Igsf11, Rnf5, Eif4g2, Pxmp4, Atp6v1a, Smim14, Ddx6, Tmed10, Degs1, Mag, Sc5d, Chmp5, Dstn, Hao2, Hadh,
Mesd, Canx, Bach1, Acox1, Mgat3, Wsb2, Tmem50b, LOC302085, Rnf10, Wbp2, Btf3, Acaa2, Tsen34, Bzw1, Cycs, Akr7a3, Pgap6, Stat3, Hoga1, Tln1, Snx3, Nrep, LOC120102456, Cyp2e1, Smad5,
Slc38a2, Itm2c, Echdc2, Acadm, Srsf5, Slco1a1, Klf9, Csde1, Gstt3, Cotl1, Osgin1, Atp1b1, Abhd14b, Pttg1ip, Sumo3, Kgd4, Ammecr1l, Mtch2, Ccni, Nudt4, Rhot1, Hsbp1, Igfbp5, Aldh6a1, Slc22a2,
Tsc22d1, Anp32e, Hnmt, Ube2z, Mal2, Aadat, Arf4, Crtap, Rrp7a, Smpd1, Fth1, Serp1, Etnk1, Pabir1, Eps8, Copa, Cndp1, Ugdh, Slc37a4, C1qc, Btbd2, Hadhb, Marchf6, Atp6v1c1, Acsm2,
Lrpap1, Gc, H1f0, Hacl1, Sec22b, Kcna2, Acaa1b, Lrp2, Slc38a3, Tff3, Nit1, Atp1b3, Cpeb4, Lactb2, Glmp, Clp1, Lamp1, Sparc, Cmpk1, Ltbp4
